Compound: physostigmine
Species: Homo sapiens
Database: DSigDB
Evidence: expression signature from Connectivity Map microarrays

Down in HL60 cells (6):
- DENND4A (DENN domain containing 4A)
- ERGIC2 (ERGIC and golgi 2)
- FMR1 (fragile X messenger ribonucleoprotein 1)
- HACD2 (3-hydroxyacyl-CoA dehydratase 2)
- NOC3L (NOC3 like DNA replication regulator)
- THOC7 (THO complex subunit 7)
